Organism: Mus musculus
Source: Enrichr library HDSigDB Mouse 2021
Set type: gene signatures collected for Huntington's disease research
Resource: https://www.hdinhd.org/

Genes (898):
Idh1, Gnas, Kctd12, Rnf181, Gdpd3, Xpa, Gli1, Coro7, Rora, Agtrap, Lpin1, Ndufa13, Clta, Elavl4, Heca, Ly96, Bin1, Arhgap25, Coro1b, Ndufa10, Myo1f, Orai3, Ppp3ca, Trim36, Trit1,
Tnfaip8l2, Frat2, Man2b1, Abi3, Cd300a, Fads1, Lrp1, Madd, Glul, Aatk, Gimap6, Arid4a, Fyco1, Enc1, Prkca, Arhgap24, Ate1, Agps, Lasp1, Mtmr11, Cdk5rap3, Pfkfb4, Rnf103, Hdac2, Frmd4b,
Sec14l1, Lair1, Hadh, Ptp4a2, Cx3cr1, Frs3, Sec61g, Oma1, Nono, Vps13c, Ikzf1, Slc37a2, Nfatc1, Ccndbp1, Mrpl36, Cd48, Cds1, Vps33a, Atp6v1d, Nuak1, Ccng2, Ckb, Ndfip2, Hltf, Idh2,
Ap3d1, Mertk, Atp1b3, Arl6ip1, Carf, Arhgap17, Tmed4, Ankmy2, Irf8, Susd3, Dock8, Chst1, Gng2, Mbnl1, Sgsh, Erp29, Homez, Itm2b, Actr8, Btk, Maf1, Psmb9, Cep63, Ipp, Dnajc7,
Ei24, Whrn, Kbtbd7, Tgfbi, Man2b2, Rb1, Ctdsp2, Sema4d, Tmem144, Elk3, Fbxl6, Fkbp3, Cttnbp2nl, Sirt7, Arhgef18, Slc25a40, Fkbp7, Nudt7, Sncaip, Irf5, Man2a2, Rcbtb2, Rgs10, Tmem109, Tmem135,
Cbr1, Pnrc2, Zmynd11, Tmem177, Scoc, Ganc, Zfp3, Commd3, Kcnk13, Fgd2, Pnpla6, Pik3c3, Rpap2, Map2k1, Ap3m2, Dag1, Ttc33, Ciz1, Nsd1, Numb, Mrps31, Atad2, Asb13, Plppr2, Ss18l1,
Trim65, Ndufb9, Ssbp1, Ctsh, Arl8b, Acads, Cfap97, Tmem134, Idua, Slc16a6, Hk3, Il16, Nbr1, Thtpa, Pkig, Zcwpw1, Cfap74, Lims1, Tpi1, Zfyve21, Plekha2, Ube4b, Armc10, Ndufa9, Commd8,
Haghl, Nr1d2, Srpk3, Snrk, Pskh1, Hsd17b4, Prpsap2, Evi2a, Fbxo33, Sh3kbp1, Zfp62, Ckap4, Cd8a, Tspan3, Csf3r, Mat2b, Bnip3l, Rsrp1, Olfml3, Rcan3, Twf2, Ubl3, Hp1bp3, Nek7, Slc40a1,
Atg2b, Gtf3a, Ivns1abp, Cracr2b, Khdrbs3, Uhrf2, Tspan14, Pkn1, Cap1, Spcs3, Tmem41a, Ostm1, Etfb, Hsdl1, Dock11, Pik3r4, Clns1a, Epb41l2, Hyi, Large1, Mapkap1, Nat1, Ywhah, Txndc15, Camk2d,
Slc12a2, Nek3, Csnk1e, Mtch1, Adamts16, Fli1, Stx2, Slc2a9, Pja2, Papss1, Rassf3, Kmt5c, Polr2g, Adi1, Cdk10, Dek, Fgfbp3, Pbrm1, Pcmt1, Trim68, Nudt4, Bbc3, Rap2a, Hpgd, Ercc5,
Pnrc1, Jmy, Adgre1, Dcph1, Oxr1, Ndufs6, Wdr44, Hexa, Chmp1b, Ccdc50, Ddb2, Mef2c, Coasy, P2ry13, Gal3st4, Rnf167, Fnbp1, Parvg, Nipa1, Cyb5a, Pde3b, Fmnl1, Sall1, Rnf14, Poglut3,
Hacl2, Sema4b, Was, F11r, Zfp957, Rnf135, Rab40c, Ebf3, Sesn1, E2f2, Scamp5, Atxn1, Fahd1, Slc8a1, Wwp1, Plxdc2, H4c6, Casp2, Vps18, Abr, Mtdh, Pstk, Slc36a1, Sparc, Kctd6,
Aldh3a2, Lrrc45, Pip4p2, Cd33, Selenop, Abcc3, Bbs9, Rnase6, Plcl2, Islr, Cyfip1, Abcd3, Rnf145, Bcl2l11, Sft2d2, Vps26b, Arrdc3, Zeb2, Pcmtd1, Pak1, Tspan18, Adcy7, Anp32a, Rexo2, Gpr34,
Fbxl12, Proser3, Lat2, Herc2, Cnot6l, Msrb2, Dpp7, Scarb2, H6pd, Asb2, Tmem59, Slc2a5, Klhl25, Ccdc12, Timp2, Paip2, St3gal5, Pcyox1, Blvra, Nfic, Esd, Bcas2, Gna15, Elp3, Pigk,
Cep170, Sh2d3c, Trim8, Inppl1, Tpcn1, Ube2i, Arid3a, Pou2f1, Pank2, Pex26, Ids, Tep1, Scamp2, Rhob, Ebpl, Phospho2, Tmsb4x, Lyl1, Osbpl8, Ngrn, Tlr4, Rnf166, Pecr, Klhl5, Morc3,
Abcc10, Mbnl2, Unc13b, Slc45a4, Rgs19, Reep5, Zbtb5, Tmem50a, Mtus1, Catsper3, Abhd6, Fmnl3, Gnpda2, Rgl2, Adhfe1, Aif1, Rnf5, Rab3ip, Snx25, Pmp22, Cep68, Mid1ip1, Tgfbrap1, Klhl6, Paqr7,
Sec11c, Lhfpl2, Gnpda1, Acvr1, Brd8, Zmym3, Rufy2, Get1, Rdm1, Rrm2b, Rapgef1, Taldo1, Kng2, Stard3nl, Acox3, Etaa1, Klhl17, Abcd2, Ccng1, Fbxl20, Birc6, Tkt, Hmg20a, Cmtm7, Upk1b,
Casp9, Pik3cg, Tial1, Sumf1, B4galt4, Stambpl1, Terf1, Tubb2a, Tjp1, Nmral1, Itpk1, Pafah1b3, Usf2, Ankra2, Rbl1, Stk4, Arsa, Arrb1, Top2b, Slc41a3, Pomp, Ptgs1, Ptpra, Nckap1l, Cyren,
Hscb, Pld4, Renbp, St6gal1, Map1lc3b, Zfp30, Repin1, Gdf9, Rragc, Trappc2l, Dpysl2, Tcim, Mcee, As3mt, Thap11, Usp12, Phtf2, Crat, Asah1, H2bc15, Arl8a, Rgs2, Rad50, H2ac20, Hint2,
Vamp1, Rtn4rl1, Nagk, Flcn, Rtn4ip1, Pnpla8, Prkra, Ctsd, P2rx7, Ice2, Arhgap45, Aktip, Dctn5, Ypel3, Appl2, Acadm, Etv5, Nin, Ppt1, Slc7a8, Mkrn1, Add1, Maz, Rin2, Erlin2,
Snx2, Snn, Gclc, Snx8, St8sia4, Mfsd11, Mtrf1, Kctd2, Nudt16l1, Dync1i2, Unc50, Hacd3, Cd9, Arhgap5, Smad3, Pttg1ip, Grsf1, Dolpp1, Tmem50b, Selenoh, Mtmr6, Dnmt3a, Vps26c, Sema6d, Anapc13,
Tmem119, Yipf1, Csk, Heatr5a, Tbc1d19, Lst1, Idh3g, Stx7, Clgn, Lyrm2, Slamf9, Tmem65, Sphk2, Rfc2, Nrp1, Spire1, Sema4g, Ttc13, Irf6, Rhobtb2, Usf1, Mdh1, Blnk, Tmem60, Snx5,
Nrarp, Adra2a, Tmem86a, Cdc26, Mylip, Tacr2, Dhx57, Hbp1, Lrrcc1, Samhd1, Abca9, Gins3, Abcc5, Tef, Kcnrg, Gmcl1, Nipbl, Ophn1, Sall2, Mcfd2, Rab35, Pnpla1, Zbtb8os, Sap30l, Zbtb38,
Manea, Mrpl57, Stard8, Kif1b, Eya4, Foxn3, Arl1, Hps3, Arl6ip4, Cpsf3, Stk38, Zdhhc9, Kif21b, Zbed3, Sgk3, Plcb2, Gusb, Dpp3, Cmtm8, Arl11, Stk24, Pip4k2a, Lsm10, Arhgef6, Cdc123,
Trub2, Dhdh, Dpm1, Maf, Tram1, Trim23, Tgfbr1, Poli, Man1a2, Guf1, Pbx2, Tcirg1, Jam2, Nptn, Acot7, Slmap, Usp8, Ndfip1, Tnni2, Tpm1, Klhl9, Grn, Pfn2, Cd79b, Tnfrsf21,
Ppm1l, Urod, Sdhd, Asb10, Cetn3, Tnfsf13b, Gtf2h2, Dnajb9, Golm1, Slc25a45, Asph, Cul1, Thrsp, Cask, Ehd4, Prpf19, Ets1, Pnpo, Marcks, Cd180, Mafb, Slc46a3, Tpp1, Acvr2b, Gngt2,
Prr13, Nrip1, Atp2c1, Plau, Csf1r, Calm2, Zbtb24, Slc44a2, Sod1, Dip2b, Rock2, Oxct1, Prr18, Setd3, Dcun1d2, Prune1, Ttc5, Lrrc3, Rab11fip5, Pcmtd2, Edem1, Myadm, Ccni, Echs1, Adipor1,
Zfp69, Lrch1, Wipf1, Lamp1, Pycard, Ubqln2, Ppfibp2, Ldb1, Snca, Gpc2, Cfhr4, Serpine2, Slc25a37, Cep43, Wscd1, Bicd2, Cyp27a1, Fnip1, Tmem143, Nek4, Arhgdib, Dusp7, Ctsz, Samtor, Abcb4,
Vps54, Mfng, Hhex, Oga, Man1c1, Ly86, Ptpn6, Ykt6, Adrb2, Apbb1ip, Cyb5r1, Mylk2, Casc3, Lpxn, Capn3, Gns, Tk2, Snta1, Rab3a, Pccb, Mapk14, Usp33, Smarca2, Zdhhc14, Acss1,
Tceal1, Pgpep1, Rp9, Cd84, Trim33, Lztr1, Nudt9, Nenf, Nrbf2, Snx13, Ndufb5, Kif9, Garnl3, Ermap, Stard3, Colgalt1, Ralb, Slc25a4, Cutc, Ipo13, Cotl1, Pla1a, Tmem100, Ccnd1, Ptpro,
Adh5, Dok1, Tppp, Zc3h8, Pts, Klhl24, Lims2, Ctso, Slc35h1, Ikbkg, Plxdc1, Angptl1, Parp1, Ing4, Bri3, Pan3, Serpinf1, St6galnac4, Tspyl1, Uap1l1, Slc35e3, Ankrd10, Slco2b1, Ccdc28b, Rp2,
Dhrs7, Pcdhb7, Lysmd1, Sgpp1, Gtf2i, Mmd, Vangl2, Nfam1, Angel2, Tmem175, Elp2, Ddah2, St3gal6, Arhgap4, Kcnj2, Arhgap9, Mocs2, Plekhf2, Hps6, Dtwd1, Rasgrp3, Twnk, Arsb, Fgd4, Depdc7,
Higd2a, Pdia3, Cryba4, Setd2, Osgep, Kcnd1, Arl4c, Sh3glb1, Kif2a, Vldlr, Naglu, Acrbp, Il6st, Camk1, Add3, Phf14, Alkbh3, Lsr, Ndufb8, Rmnd1, B3gnt2, Pygo2, Hmgb1, Klhdc2, Polg2,
Pidd1, Abtb1, Cxxc5, Pygb, Tia1, Ctsf, Ak3, Dtx4, Znrf2, Chst8, Atg4c, Rreb1, Cbx6, Arhgap12, Rab6b, Rpa1, Trim21, Bmpr1a, Cmtm6, Hspb3, Btbd3, Lrrc8d, Zbtb44, Tmed10, Tesk2,
Magee1, Clk1, Suclg1, Mib2, Stard5, Klhl22, Ro60, Ints6l, Trem2, Cirbp, Dnmt1, Tlk1, Chchd7, Itga6, Galnt12, Cat, Gak, Calcoco1, Tbxas1, Aprt, Aldh3b1, Sfi1, Ppm1h, Cfap20, P2ry12,
Pnpla7, Ogt, Gpr155, Cdkal1, Unk, Tubgcp5, Ulk1, Ppp1ca, Acp2, Lnpep, Cdkn1b, Phkb, Foxj2, Rps6ka1, Casp8, Gabarapl1, Asb8, Thap3, Slc26a11, Arl5a, Slc15a4, Mtss1, Cnot8

Gene list: Genes Down-Regulated In Mouse Microglia During Acute Immune Activation PMID26001565
Study: PMID:26001565
